Organism: Homo sapiens
Source: Enrichr library Proteomics Drug Atlas 2023
Set type: proteins whose abundance changes after treatment with a compound
Resource: https://www.nature.com/articles/s41587-022-01539-0

Up-regulated or higher (146):
ABHD2, ABHD3, ACSS2, AGPAT4, AHNAK2, AMOT, AMOTL1, APLP2, APOB, APOE, APP, AREG, ATP9A, AZGP1, B4GALT5, CCDC28A, CCDC73, CCN3, CDA, CDKN1A, CIC, CLIC3, CLSTN1, CLSTN3, COL6A1,
COQ10B, CPE, CST3, DHCR24, DHCR7, DLGAP4, DNASE1L1, DSC2, ELF3, EMP3, EREG, ESPN, FAT3, FDFT1, FGB, FGFBP1, FGFR2, FRRS1, FSTL3, GATA2, GINM1, GRN, HAS3, HELZ2, HGFAC,
HMCN1, HMGCR, HMGCS1, HMOX1, HSD17B7, HSH2D, IDI1, IFNGR1, IGFBP2, IGFBP6, IL10RB, IL13RA1, ITM2B, ITM2C, JUN, KDM5B, KIAA1217, KLF13, KLF2, KLF3, KLK6, KLK7, KMT2B, L1CAM, LAMC2,
LAPTM4A, LDLR, LOXL2, LPIN1, LRP10, LRP11, LSS, MFGE8, MSMO1, MVK, MVP, MYRF, NCOA4, NDFIP1, NDFIP2, NDRG1, NOTCH3, NR1D2, PBX3, PCBD1, PCDH1, PCSK6, PCSK9, PFKFB1, PFKFB4,
PLD3, PPP1R15A, PSAP, PTPRD, PTPRF, PTPRS, RBL2, REEP1, RESF1, RFFL, RHOA, RHOB, RHOC, RNF130, RNF145, RTN4R, S100A14, SACK1B, SC5D, SCD, SEMA4B, SERINC1, SERPINI1, SLC38A2, SLC43A2,
SLC44A2, SPINT2, SQLE, SREBF2, STMN3, SYTL2, TCEA2, TDG, TIMP1, TIMP2, TMEM248, TMEM59, TNFRSF10D, TNFRSF1A, TNFSF9, TPPP, UNC5B, VGF, ZC3HAV1, ZNF236, ZNF385A

Down-regulated or lower (145):
- GNAI3 (G protein subunit alpha i3)
- BRIP1 (BRCA1 interacting DNA helicase 1)
- CTNNAL1 (catenin alpha like 1)
- SYTL3 (synaptotagmin like 3)
- VSIR (V-set immunoregulatory receptor)
- CDKN3 (cyclin dependent kinase inhibitor 3)
- GMNN (geminin DNA replication inhibitor)
- BUB1B (BUB1 mitotic checkpoint serine/threonine kinase B)
- ALDH3B1 (aldehyde dehydrogenase 3 family member B1)
- DONSON (DNA replication fork stabilization factor DONSON)
- SLC4A11 (solute carrier family 4 member 11)
- WNT10B (Wnt family member 10B)
- COA5 (cytochrome c oxidase assembly factor 5)
- SUV39H1 (SUV39H1 histone lysine methyltransferase)
- TBC1D30 (TBC1 domain family member 30)
- FBXO34 (F-box protein 34)
- AURKB (aurora kinase B)
- CYP24A1 (cytochrome P450 family 24 subfamily A member 1)
- INCENP (inner centromere protein)
- ENKD1 (enkurin domain containing 1)
- RHOQ (ras homolog family member Q)
- USP37 (ubiquitin specific peptidase 37)
- DKK1 (dickkopf Wnt signaling pathway inhibitor 1)
- KIF18A (kinesin family member 18A)
- SLF1 (SMC5/6 complex localization factor 1)
- KIF18B (kinesin family member 18B)
- SLC71A2 (solute carrier family 71 member 2)
- DGKD (diacylglycerol kinase delta)
- RAD54L (RAD54 like)
- SYDE1 (synapse defective Rho GTPase activating protein 1)
- LRR1 (leucine rich repeat protein 1)
- PRELID3B (PRELI domain containing 3B)
- BCL2L12 (BCL2 like 12)
- KIF20A (kinesin family member 20A)
- WDR76 (WD repeat domain 76)
- AJUBA (ajuba LIM protein)
- ESCO2 (establishment of sister chromatid cohesion N-acetyltransferase 2)
- CENPM (centromere protein M)
- CDCA5 (cell division cycle associated 5)
- CDC6 (cell division cycle 6)
- CCNB1 (cyclin B1)
- ECT2 (epithelial cell transforming 2)
- TOP2A (DNA topoisomerase II alpha)
- MCPH1 (microcephalin 1)
- KIF22 (kinesin family member 22)
- TTYH2 (tweety family member 2)
- DTL (denticleless E3 ubiquitin protein ligase adapter)
- CCNF (cyclin F)
- RAB26 (RAB26, member RAS oncogene family)
- CDCA7 (cell division cycle associated 7)
- NAPEPLD (N-acyl phosphatidylethanolamine phospholipase D)
- AEBP2 (AE binding protein 2)
- MPRIP (myosin phosphatase Rho interacting protein)
- RAB25 (RAB25, member RAS oncogene family)
- SACK1D (scaffolding CK1 anchoring protein D)
- CDC42EP1 (CDC42 effector protein 1)
- RGN (regucalcin)
- PTAR1 (protein prenyltransferase alpha subunit repeat containing 1)
- TRIB3 (tribbles pseudokinase 3)
- MUTYH (mutY DNA glycosylase)
- PIP5K1C (phosphatidylinositol-4-phosphate 5-kinase type 1 gamma)
- WWC1 (WW and C2 domain containing 1)
- TPM2 (tropomyosin 2)
- CCNA2 (cyclin A2)
- DDX11 (DEAD/H-box helicase 11)
- MAP3K21 (mitogen-activated protein kinase kinase kinase 21)
- ITGA7 (integrin subunit alpha 7)
- MAP3K2 (mitogen-activated protein kinase kinase kinase 2)
- FBXO46 (F-box protein 46)
- RHOF (ras homolog family member F, filopodia associated)
- TACC3 (transforming acidic coiled-coil containing protein 3)
- PLK1 (polo like kinase 1)
- CMC1 (C-X9-C motif containing 1)
- PMS2 (PMS1 homolog 2, mismatch repair system component)
- IFI30 (IFI30 lysosomal thiol reductase)
- PTTG1 (PTTG1 regulator of sister chromatid separation, securin)
- PHF13 (PHD finger protein 13)
- CARD10 (caspase recruitment domain family member 10)
- MIS18BP1 (MIS18 binding protein 1)
- PCLAF (PCNA clamp associated factor)
- RAB28 (RAB28, member RAS oncogene family)
- RBBP8 (RB binding protein 8, endonuclease)
- ARID5B (AT-rich interaction domain 5B)
- F3 (coagulation factor III, tissue factor)
- ANLN (anillin, actin binding protein)
- TNS2 (tensin 2)
- RAB8A (RAB8A, member RAS oncogene family)
- CDC25A (cell division cycle 25A)
- CCNB2 (cyclin B2)
- ARHGAP19 (Rho GTPase activating protein 19)
- BUB1 (BUB1 mitotic checkpoint serine/threonine kinase)
- ATAD2 (ATPase family AAA domain containing 2)
- RHOG (ras homolog family member G)
- DNA2 (DNA replication helicase/nuclease 2)
- NEIL3 (nei like DNA glycosylase 3)
- RRM2 (ribonucleotide reductase regulatory subunit M2)
- AURKA (aurora kinase A)
- TRIM14 (tripartite motif containing 14)
- MYC (MYC proto-oncogene, bHLH transcription factor)
- WWC2 (WW and C2 domain containing 2)
- E2F7 (E2F transcription factor 7)
- OBI1 (ORC ubiquitin ligase 1)
- RAB20 (RAB20, member RAS oncogene family)
- ZNF226 (zinc finger protein 226)
- CDC20 (cell division cycle 20)
- TFAP4 (transcription factor AP-4)
- CRIM1 (cysteine rich transmembrane BMP regulator 1)
- SESN2 (sestrin 2)
- TK1 (thymidine kinase 1)
- DEPDC1 (DEP domain containing 1)
- CDC42SE2 (CDC42 small effector 2)
- CDC7 (cell division cycle 7)
- EPHA2 (EPH receptor A2)
- RHOBTB3 (Rho related BTB domain containing 3)
- KIF20B (kinesin family member 20B)
- ZSWIM9 (zinc finger SWIM-type containing 9)
- DEPDC1B (DEP domain containing 1B)
- TPX2 (TPX2 microtubule nucleation factor)
- LAGE3 (L antigen family member 3)
- ENO1 (enolase 1)
- ZGRF1 (zinc finger GRF-type containing 1)
- UBE2S (ubiquitin conjugating enzyme E2 S)
- DEPDC7 (DEP domain containing 7)
- AMOTL2 (angiomotin like 2)
- CDCA2 (cell division cycle associated 2)
- NTHL1 (nth like DNA glycosylase 1)
- COQ4 (coenzyme Q4)
- SKP2 (S-phase kinase associated protein 2)
- BLM (BLM RecQ like helicase)
- RAB12 (RAB12, member RAS oncogene family)
- DBF4 (DBF4-CDC7 kinase regulatory subunit)
- NR2F1 (nuclear receptor subfamily 2 group F member 1)
- MB21D2 (Mab-21 domain containing 2)
- UBXN2B (UBX domain protein 2B)
- CCN1 (cellular communication network factor 1)
- MCM10 (minichromosome maintenance 10 replication initiation factor)
- FMNL3 (formin like 3)
- EXO1 (exonuclease 1)
- RAB29 (RAB29, member RAS oncogene family)
- CLSPN (claspin)
- PLD6 (phospholipase D family member 6)
- SPICE1 (spindle and centriole associated protein 1)
- COL1A1 (collagen type I alpha 1 chain)
- KIF2C (kinesin family member 2C)
- FBXO5 (F-box protein 5)

Gene set: Simvastatin
